Organism: Homo sapiens
Source: Enrichr library RNAseq Automatic GEO Signatures Human
Set type: genes differentially expressed between conditions of a GEO RNA-seq study

Up-regulated or higher (250):
RRAS, ADCY6, SLFN5, PARP14, SPACA6, SERINC2, CD37, SP100, MARCHF6, ARFGEF3, FRK, MYORG, TMEM245, PALM, ELK4, ZNF445, ZNF266, RP11-797H7.1, SPEG, MFAP2, TRIM56, ZNF514, ZNF204P, BTAF1, SCARB2,
SELENON, PML, SP110, COL13A1, LILRB1, RXRA, PTAR1, HCG9P5, MIPOL1, SLC67A2, SYNE2, MPZL1, RIGI, TMOD2, TSPAN18, IFNAR2, ZNF587, SH3GL1P1, STEAP2, FLVCR1, PIK3R2, ZNF33A, TRIM38, SNAPC3, ONECUT2,
RBCK1, SLC16A7, MRC2, RBMS2, RABGAP1L, RP11-392A14.9, ZNF117, ANO10, TTC39B, GK5, MYADM, UBXN7, APOL2, OSMR, GJC1, VSTM4, AGO4, DST, TAS2R20, EFCAB3, LAMP2, PPP1R26, DDX60L, BLTP1, BST2,
IFI44, TIMP2, MDM4, FAM50A, FXYD6, INSIG1, RILPL1, ZNF280B, ZNF417, PFN1P2, PLEKHH2, SGK3, KCNJ10, MVB12A, B4GALT1, INF2, PLPP2, POPDC1, ABL2, HELZ2, TLCD5, RBM11, MSMO1, STAT2, RECK,
LINC02210, GPR157, REEP2, ZNF83, ERV3-1, PPP2R2C, LDLR, DIP2A, SFXN3, ANKRD50, ZNF382, VPS13C, EGFR, SPARC, PROX1, SNX30, CD68, SLC44A5, MOB1B, ZNF121, LENG8, VPS13A, ZBTB20, SMG1, MROH7,
ZNF780B, RASSF2, EXPH5, ABCG1, ABCA2, TMED4, RNF169, DNASE2, CHRNB1, SESTD1, TCAF1, TLCD2, KATNAL1, HMGB1P3, RAB3B, PLEKHM3, RNPEPL1, SAMD9, SYNJ2BP, FBXO31, OBSCN, L3MBTL1, RHOB, CATSPER2, DGKH,
CSF1, MGAT5, PSD3, TRIP10, DSG2, PIKFYVE, ADAMTS2, CLMN, POLK, TMEM54, ENPP5, ABTB1, ADAMTS1, MIMS2, SMARCD3, PAPLN, FIGN, FAM229A, KCNAB2, SAMD8, GAN, CELSR2, TMEM8B, BRD10, PANK3,
RNF152, FAM228B, NOTCH3, SLC44A1, ANKRD18A, ITGB8, NINJ1, SLC6A16, PRR36, INPPL1, FXYD5, RSAD2, HDAC6, TBC1D8B, DTX3L, TP53I11, FKBP9, MBOAT1, RGMB, F2R, TFPI, CRHR1, IQSEC2, MAGED2, IFI27L1,
FGFRL1, PLPPR3, PCMTD1, ZBTB37, CCDC102B, ACO1, BMPR2, XRCC2, IGSF9B, ENTPD4, BRWD3, PTPRF, VANGL2, ATOSB, POU6F1, LNPEP, NPNT, OTUD3, TMEM41B, TMC6, CBX5, SCAI, SGTB, NFAT5, NLGN2,
STARD4, CSPG4P5, ITGA1, SIM1, EIF2AK2, CPLANE1, CYBRD1, INVS, VEGFB, FSTL1, NECTIN2, ANKRD36, PIK3CD, KLF7, ADGRV1, PPM1K, INPP5F, RLIM, DMXL2, FAT3, REL, RP11-315D16.2, TET1, AC093162.5, NIPA1

Down-regulated or lower (250):
AAAS, ABI1, ABTB2, ACTN4, ADI1, AIMP2, AK9, AKT1S1, AL513523.1, AL513523.2, ANAPC7, AP1B1, ARMC6, ASCC2, ATF1, BCL7B, BMS1, BNIP3, BZW2, CABLES1, CCDC86, CCT6B, CDK11B, CDKL3, CDKN2AIP,
CDKN2C, CEP89, CGA, CHCHD7, CHM, CHRM5, CMSS1, COG3, COIL, COX20, CSTF2T, CTD-2192J16.22, CTD-3138B18.4, CWF19L1, CYB5D2, CYP1A1, CYP1B1, DARS1, DDX28, DDX31, DDX49, DHX37, DLEU1, DNM2, DPH2,
DUSP11, DUSP16, EEF1A1, EFL1, ELF1, ELOA, EPC1, EPC2, ERAL1, F8, FAM117A, FAM216A, FAM53C, FBXW8, FEM1A, FSAF1, FTSJ3, GADD45B, GBA1, GDAP1, GDF9, GPATCH1, GPATCH4, GPRC5C, GSKIP,
H2AC11, H2AC13, H2AC19, H2AC6, H2AC8, H2BC12, H2BC21, H2BC4, H2BC5, H2BC6, H3C14, H3C15, H4C5, HEXIM1, HK2, HNRNPH3, HNRNPL, HPS5, HS6ST2, IFT46, IMPACT, ING1, ING3, INTS5, IQCK,
IRGM, IWS1, KAT6B, KATNA1, KATNIP, KBTBD4, KDM3A, KDM4B, KIF20A, KIF4A, KMT5B, LANCL2, LCMT2, LGALS8, LIN9, LZTFL1, MAFG, MAPKAPK3, MEPCE, METTL1, METTL25, MEX3C, MFSD11, MRPL15, MRPL35,
MRPL45, MSX2, MTARC1, MTIF2, MTMR14, MTO1, MTTP, MYL4, MYOF, NCDN, NCOA4, NCOA5, NEFH, NEK2, NFYC, NMD3, NOL12, NOP14, NPTX2, NSF, NUP214, NUP35, NUTM2B, NVL, OOSP1,
OR6E1P, OXCT1, P4HA1, PATZ1, PC, PCGF6, PDK1, PDSS1, PMF1, POLDIP2, POLE4, POLR3F, PPP1R10, PPP1R2, PPP1R3G, PPP2R3C, PSPC1, RABEPK, RAD18, RBM3, RCC1L, RFPL4A, RHAG, RINT1, RNF26,
RNF40, RP1-34B20.21, RP4-613B23.5, RPAP1, RPP40, RPS27L, RPTOR, RRN3, RRP12, RUVBL1, SCAND3, SDCBP2, SETDB1, SF3B3, SFSWAP, SGK1, SHLD3, SIRT1, SLC25A13, SLC2A1, SMARCB1, SOX30, SPRTN, SQSTM1, SRSF6,
SRSF8, STAG1, STC1, SUPT5H, TADA3, TATDN2, TCERG1L, TCF7L2, TFCP2, THADA, THAP1, TRAFD1, TRMT1, TRMT6, TSPYL4, TTC27, TTC41P, TWNK, TXNRD2, U2AF2, UBE2J1, UTP4, UTP6, VARS1, VPS11,
VPS52, WDR20, WDR35, WDR43, WDR46, WTAP, ZACN, ZBED5, ZBTB2, ZBTB38, ZC3H4, ZFX, ZKSCAN5, ZMYND11, ZNF181, ZNF229, ZNF502, ZNF597, ZNF689, ZNF777, ZNF830, ZNF92, ZSCAN12P1, ZSCAN5A, ZWILCH

Gene set: Secondary Structures Recognized Adars GSE136326 1
Study: GSE136326
